# Cinacalcet_NCI-H1792

Organism: Homo sapiens
Source: Harmonizome dataset Tahoe Therapeutics Tahoe 100M Perturbation Atlas
Set type: drug perturbation
Association: gene-drug perturbation associations by differential expression of gene following drug perturbation
Measurement: gene expression by RNA-seq

Cinacalcet perturbation in NCI-H1792 cell line (Tahoe Therapeutics)

Increased expression (100):
KDM2A, NAMPT, FNDC3B, GPRC5A, HIF1A, GOLGA4, RBMS3, DSCAM, TRIO, USP34, NPC1, SMAD3, ATP13A3, CD44, AKAP9, ZEB2, KMT2C, PELI1, SETD5, OGA, OSMR, CTNND1, ITCH, FBXL13, RICTOR,
HIVEP2, DOCK5, NAV2, RB1CC1, PPFIBP1, UBA6, VMP1, COG5, SIK3, JMJD1C, NBAS, SEC23A, PIK3C2A, NR3C1, NGLY1, NFAT5, ELL2, HELZ, SRP54, AHR, TFPI, UBE2H, B4GALT5, ARHGEF12, LRRC49,
ADD3, ANKRD17, PFKFB3, PRELID2, RUNX1, METTL15, HUWE1, SBF2, KYNU, SOD2, ARRDC3, RAB27B, USP47, ZFC3H1, RERE, MARCHF6, FHIP1A, SCFD1, COPA, ELP2, ITGB1, BIRC3, UGCG, MINDY2, FAM13A,
MYO1E, STRN3, MMAB, P4HB, YEATS2, TRPC4AP, CD109, SMAD4, RUNX2, EGFR, YME1L1, ZNF638, TBC1D15, ZCCHC7, CDCP1, FAM3C, SPRED1, SKAP2, TTC3, PJA2, MON2, HERC1, CA12, PABPC1, HERC4

Decreased expression (100):
- TMSB10 (thymosin beta 10)
- VIM (vimentin)
- FN1 (fibronectin 1)
- ITPR1 (inositol 1,4,5-trisphosphate receptor type 1)
- PTMA (prothymosin alpha)
- HMGA2 (high mobility group AT-hook 2)
- GAPDH (glyceraldehyde-3-phosphate dehydrogenase)
- CDH13 (cadherin 13)
- FTL (ferritin light chain)
- CAMK1D (calcium/calmodulin dependent protein kinase ID)
- NRG1 (neuregulin 1)
- SERPINE2 (serpin family E member 2)
- CD55 (CD55 molecule (Cromer blood group))
- MT2A (metallothionein 2A)
- DPYD (dihydropyrimidine dehydrogenase)
- PITPNC1 (phosphatidylinositol transfer protein cytoplasmic 1)
- RPLP1 (ribosomal protein lateral stalk subunit P1)
- RPL35A (ribosomal protein L35a)
- MAML3 (mastermind like transcriptional coactivator 3)
- SCD (stearoyl-CoA desaturase)
- TFPI2 (tissue factor pathway inhibitor 2)
- PDE4D (phosphodiesterase 4D)
- S100A6 (S100 calcium binding protein A6)
- RPS19 (ribosomal protein S19)
- TIMP1 (TIMP metallopeptidase inhibitor 1)
- IER3 (immediate early response 3)
- ASPH (aspartate beta-hydroxylase)
- FAM20C (FAM20C golgi associated secretory pathway kinase)
- MTSS1 (MTSS I-BAR domain containing 1)
- EGR1 (early growth response 1)
- PSD3 (pleckstrin and Sec7 domain containing 3)
- RPL34 (ribosomal protein L34)
- RPS6 (ribosomal protein S6)
- RPS8 (ribosomal protein S8)
- NAP1L1 (nucleosome assembly protein 1 like 1)
- MAGI2 (membrane associated guanylate kinase, WW and PDZ domain containing 2)
- AHNAK (AHNAK nucleoprotein)
- TMSB4X (thymosin beta 4 X-linked)
- SDK1 (sidekick cell adhesion molecule 1)
- S100A10 (S100 calcium binding protein A10)
- RPS12 (ribosomal protein S12)
- LOX (lysyl oxidase)
- TPT1 (tumor protein, translationally-controlled 1)
- AADAC (arylacetamide deacetylase)
- STAT1 (signal transducer and activator of transcription 1)
- AGAP1 (ArfGAP with GTPase domain, ankyrin repeat and PH domain 1)
- IFI44L (interferon induced protein 44 like)
- NTN4 (netrin 4)
- RPS21 (ribosomal protein S21)
- SP100 (SP100 nuclear body protein)
- TGFB1 (transforming growth factor beta 1)
- WSB1 (WD repeat and SOCS box containing 1)
- MACF1 (microtubule actin crosslinking factor 1)
- GLCCI1 (glucocorticoid induced 1)
- RPL23 (ribosomal protein L23)
- RPL31 (ribosomal protein L31)
- RPL37A (ribosomal protein L37a)
- SAMD9 (sterile alpha motif domain containing 9)
- CLMP (CXADR like cell adhesion molecule)
- ANTXR2 (ANTXR cell adhesion molecule 2)
- ERN1 (endoplasmic reticulum to nucleus signaling 1)
- CDK14 (cyclin dependent kinase 14)
- RPL13A (ribosomal protein L13a)
- LRMDA (leucine rich melanocyte differentiation associated)
- ATP1B1 (ATPase Na+/K+ transporting subunit beta 1)
- RPL36 (ribosomal protein L36)
- GNAS (GNAS complex locus)
- RPS3 (ribosomal protein S3)
- DDIT3 (DNA damage inducible transcript 3)
- MARCKS (myristoylated alanine rich protein kinase C substrate)
- RPLP2 (ribosomal protein lateral stalk subunit P2)
- COL7A1 (collagen type VII alpha 1 chain)
- TM4SF1 (transmembrane 4 L six family member 1)
- ADAMTS6 (ADAM metallopeptidase with thrombospondin type 1 motif 6)
- SYT1 (synaptotagmin 1)
- PPP1R15A (protein phosphatase 1 regulatory subunit 15A)
- NPAS2 (neuronal PAS domain protein 2)
- FBN1 (fibrillin 1)
- STC1 (stanniocalcin 1)
- RPS24 (ribosomal protein S24)
- GFPT2 (glutamine--fructose-6-phosphate transaminase 2)
- EFCAB13 (EF-hand calcium binding domain 13)
- GLIS3 (GLIS family zinc finger 3)
- NAV1 (neuron navigator 1)
- DST (dystonin)
- JUN (Jun proto-oncogene, AP-1 transcription factor subunit)
- ABTB2 (ankyrin repeat and BTB domain containing 2)
- RABGEF1 (RAB guanine nucleotide exchange factor 1)
- LRRFIP1 (LRR binding FLII interacting protein 1)
- RIGI (RNA sensor RIG-I)
- YBX1 (Y-box binding protein 1)
- LOC102724023 (glutamine amidotransferase class 1 domain containing 3B)
- LMNA (lamin A/C)
- ANXA2 (annexin A2)
- IMMP2L (inner mitochondrial membrane peptidase subunit 2)
- PTK2 (protein tyrosine kinase 2)
- RALY (RALY heterogeneous nuclear ribonucleoprotein)
- MSRB3 (methionine sulfoxide reductase B3)
- DIP2C (DIP2 acetate--CoA ligase C (putative))
- TIMP3 (TIMP metallopeptidase inhibitor 3)
